Organism: Homo sapiens
Source: Harmonizome dataset NIBR DRUG-seq U2OS MoA Box Gene Expression Profiles
Set type: drug perturbation
Association: gene-drug perturbation associations by differential expression of gene following drug perturbation
Measurement: gene expression by RNA-seq

Increased expression (1):
MYL6

Decreased expression (3):
- SCD (stearoyl-CoA desaturase)
- SREBF1 (sterol regulatory element binding transcription factor 1)
- MID1IP1 (MID1 interacting protein 1)

Gene list: AF-16-GB72_0.1uM
Dose=0.1uM, SR9238, LXR inverse agonist;Inverse agonist of LXR;NR1H3 gene modulator targeting NR1H2, NR1H3 (Novartis, 71478195)
Link: https://pubchem.ncbi.nlm.nih.gov/compound/71478195
